# estradiol-414

Organism: Homo sapiens
Source: Harmonizome dataset CMAP Signatures of Differentially Expressed Genes for Small Molecules
Set type: small molecule perturbation
Association: gene-small molecule associations by differential expression of gene following small molecule perturbation
Measurement: gene expression by microarray

Increased expression (99):
- TRIM10 (tripartite motif containing 10)
- TBC1D29P (TBC1 domain family member 29, pseudogene)
- IFFO1 (intermediate filament family orphan 1)
- RBL2 (RB transcriptional corepressor like 2)
- HNRNPU (heterogeneous nuclear ribonucleoprotein U)
- DRD2 (dopamine receptor D2)
- ZNF184 (zinc finger protein 184)
- MYO9B (myosin IXB)
- KBTBD4 (kelch repeat and BTB domain containing 4)
- CDH22 (cadherin 22)
- SYNGR1 (synaptogyrin 1)
- H2BC15 (H2B clustered histone 15)
- YIPF6 (Yip1 domain family member 6)
- UBOX5 (U-box domain containing 5)
- MASP2 (MBL associated serine protease 2)
- FOXO1 (forkhead box O1)
- SLC30A1 (solute carrier family 30 member 1)
- CASKIN2 (CASK interacting protein 2)
- BTN2A1 (butyrophilin subfamily 2 member A1)
- FGL1 (fibrinogen like 1)
- DNAJC16 (DnaJ heat shock protein family (Hsp40) member C16)
- OR7E156P (olfactory receptor family 7 subfamily E member 156 pseudogene)
- SGTA (small glutamine rich tetratricopeptide repeat co-chaperone alpha)
- CRAT (carnitine O-acetyltransferase)
- PTGS1 (prostaglandin-endoperoxide synthase 1)
- LUC7L (LUC7 like)
- KRT9 (keratin 9)
- SLC9A5 (solute carrier family 9 member A5)
- GALK2 (galactokinase 2)
- RET (ret proto-oncogene)
- ARRB1 (arrestin beta 1)
- SERPINB8 (serpin family B member 8)
- PSG11 (pregnancy specific beta-1-glycoprotein 11)
- CACNB1 (calcium voltage-gated channel auxiliary subunit beta 1)
- NUP42 (nucleoporin 42)
- CCSER2 (coiled-coil serine rich protein 2)
- CD40 (CD40 molecule)
- TRIP11 (thyroid hormone receptor interactor 11)
- CYFIP2 (cytoplasmic FMR1 interacting protein 2)
- CREB1 (cAMP responsive element binding protein 1)
- TSHB (thyroid stimulating hormone subunit beta)
- STRN (striatin)
- H2AC13 (H2A clustered histone 13)
- IKZF1 (IKAROS family zinc finger 1)
- MPZ (myelin protein zero)
- PACC1 (proton activated chloride channel 1)
- SH2B1 (SH2B adaptor protein 1)
- IL11 (interleukin 11)
- VARS1 (valyl-tRNA synthetase 1)
- BCORL1 (BCL6 corepressor like 1)
- PMEL (premelanosome protein)
- BAZ2A (bromodomain adjacent to zinc finger domain 2A)
- MINDY3 (MINDY lysine 48 deubiquitinase 3)
- ESR2 (estrogen receptor 2)
- DECR2 (2,4-dienoyl-CoA reductase 2)
- ZNF354A (zinc finger protein 354A)
- OPRL1 (opioid related nociceptin receptor 1)
- DHX57 (DExH-box helicase 57)
- KDM4B (lysine demethylase 4B)
- SUGP2 (SURP and G-patch domain containing 2)
- CASP10 (caspase 10)
- USP46 (ubiquitin specific peptidase 46)
- CHST12 (carbohydrate sulfotransferase 12)
- DAXX (death domain associated protein)
- IKBKB (inhibitor of nuclear factor kappa B kinase subunit beta)
- MGA (MAX dimerization protein MGA)
- HUWE1 (HECT, UBA and WWE domain containing E3 ubiquitin protein ligase 1)
- SLC39A2 (solute carrier family 39 member 2)
- ALDH4A1 (aldehyde dehydrogenase 4 family member A1)
- CEP41 (centrosomal protein 41)
- RUSF1 (RUS family member 1)
- MTRF1 (mitochondrial translation release factor 1)
- NADK (NAD kinase)
- MOGAT2 (monoacylglycerol O-acyltransferase 2)
- HUS1 (HUS1 checkpoint clamp component)
- PIK3IP1 (phosphoinositide-3-kinase interacting protein 1)
- TF (transferrin)
- ZZEF1 (zinc finger ZZ-type and EF-hand domain containing 1)
- APOA1 (apolipoprotein A1)
- CST8 (cystatin 8)
- WDR13 (WD repeat domain 13)
- DLGAP1 (DLG associated protein 1)
- LMTK1 (lemur tail kinase 1)
- STYK1 (STY kinase 1)
- MYCL (MYCL proto-oncogene, bHLH transcription factor)
- GNAO1 (G protein subunit alpha o1)
- MED18 (mediator complex subunit 18)
- MYO7A (myosin VIIA)
- CNGB3 (cyclic nucleotide gated channel subunit beta 3)
- CASR (calcium sensing receptor)
- ABCC9 (ATP binding cassette subfamily C member 9)
- APOC1 (apolipoprotein C1)
- CMAHP (cytidine monophospho-N-acetylneuraminic acid hydroxylase, pseudogene)
- MYBL1 (MYB proto-oncogene like 1)
- CCPG1 (cell cycle progression 1)
- TMF1 (TATA element modulatory factor 1)
- IL6R (interleukin 6 receptor)
- DYRK4 (dual specificity tyrosine phosphorylation regulated kinase 4)
- TMEM161A (transmembrane protein 161A)

Decreased expression (97):
- ACBD4 (acyl-CoA binding domain containing 4)
- ALAD (aminolevulinate dehydratase)
- ALDH1A3 (aldehyde dehydrogenase 1 family member A3)
- AQP8 (aquaporin 8)
- ARHGEF5 (Rho guanine nucleotide exchange factor 5)
- ARMC7 (armadillo repeat containing 7)
- ARRB2 (arrestin beta 2)
- ASB7 (ankyrin repeat and SOCS box containing 7)
- BAGE (B melanoma antigen)
- BCL7C (BAF chromatin remodeling complex subunit BCL7C)
- BICRA (BRD4 interacting chromatin remodeling complex associated protein)
- BTBD2 (BTB domain containing 2)
- C1QTNF1 (C1q and TNF related 1)
- CBX8 (chromobox 8)
- CD38 (CD38 molecule)
- CD5 (CD5 molecule)
- CDK5 (cyclin dependent kinase 5)
- CENPE (centromere protein E)
- CEP192 (centrosomal protein 192)
- CLIP3 (CAP-Gly domain containing linker protein 3)
- COPZ2 (coat protein complex I subunit zeta 2)
- CORO2A (coronin 2A)
- COX16 (cytochrome c oxidase assembly factor COX16)
- CROT (carnitine O-octanoyltransferase)
- CTRB2 (chymotrypsinogen B2)
- DAGLA (diacylglycerol lipase alpha)
- DYSF (dysferlin)
- ELMO3 (engulfment and cell motility 3)
- ELP6 (elongator acetyltransferase complex subunit 6)
- EXD3 (exonuclease 3'-5' domain containing 3)
- FAM110D (family with sequence similarity 110 member D)
- FANCF (FA complementation group F)
- FASTKD5 (FASTK mitochondrial RNA regulator 5)
- FCHO1 (FCH and mu domain containing endocytic adaptor 1)
- FGF4 (fibroblast growth factor 4)
- FOLR2 (folate receptor beta)
- FRAS1 (Fraser extracellular matrix complex subunit 1)
- FSCN3 (fascin actin-bundling protein 3)
- FSD1 (fibronectin type III and SPRY domain containing 1)
- GALNT14 (polypeptide N-acetylgalactosaminyltransferase 14)
- GAST (gastrin)
- GCNT1 (glucosaminyl (N-acetyl) transferase 1)
- GLS2 (glutaminase 2)
- GREB1L (GREB1 like retinoic acid receptor coactivator)
- HSD17B3 (hydroxysteroid 17-beta dehydrogenase 3)
- IFIT2 (interferon induced protein with tetratricopeptide repeats 2)
- ITGA5 (integrin subunit alpha 5)
- KLHL28 (kelch like family member 28)
- KPTN (kaptin, actin binding protein)
- LIMS2 (LIM zinc finger domain containing 2)
- LY86 (lymphocyte antigen 86)
- MCM9 (minichromosome maintenance 9 homologous recombination repair factor)
- MED9 (mediator complex subunit 9)
- MUC2 (mucin 2, oligomeric mucus/gel-forming)
- NELL2 (neural EGFL like 2)
- NMU (neuromedin U)
- NRGN (neurogranin)
- PCOTH (prostate and testis expressed opposite C1QTNF9B and MIPEP)
- PLAC1 (placenta associated 1)
- PMEPA1 (prostate transmembrane protein, androgen induced 1)
- PMP22 (peripheral myelin protein 22)
- POLA1 (DNA polymerase alpha 1, catalytic subunit)
- POMT2 (protein O-mannosyltransferase 2)
- PRRG3 (proline rich and Gla domain 3)
- PTK6 (protein tyrosine kinase 6)
- RAB8B (RAB8B, member RAS oncogene family)
- RAPGEFL1 (Rap guanine nucleotide exchange factor like 1)
- RIPK4 (receptor interacting serine/threonine kinase 4)
- RNF208 (ring finger protein 208)
- RNF220 (ring finger protein 220)
- RNF39 (ring finger protein 39)
- SAG (S-antigen visual arrestin)
- SERPINF1 (serpin family F member 1)
- SLC16A2 (solute carrier family 16 member 2)
- SLC8B1 (solute carrier family 8 member B1)
- STARD5 (StAR related lipid transfer domain containing 5)
- STX1A (syntaxin 1A)
- SURF2 (surfeit 2)
- SYNGR3 (synaptogyrin 3)
- TEAD1 (TEA domain transcription factor 1)
- TLR5 (toll like receptor 5)
- TMEM176A (transmembrane protein 176A)
- TRPV1 (transient receptor potential cation channel subfamily V member 1)
- TSPYL2 (TSPY like 2)
- TTR (transthyretin)
- UBIAD1 (UbiA prenyltransferase domain containing 1)
- UBQLN4 (ubiquilin 4)
- UBXN2B (UBX domain protein 2B)
- VEGFB (vascular endothelial growth factor B)
- VWA1 (von Willebrand factor A domain containing 1)
- XPA (XPA, DNA damage recognition and repair factor)
- ZFHX3 (zinc finger homeobox 3)
- ZFP30 (ZFP30 zinc finger protein)
- ZNF140 (zinc finger protein 140)
- ZNF286A (zinc finger protein 286A)
- ZNF710 (zinc finger protein 710)
- ZXDC (ZXD family zinc finger C)
